# Helicobacter pylori_mouse_gastric epithelial progenitor (mGEP) cells_GDS3346_microbe:74

Organism: Mus musculus
Source: Enrichr library Microbe Perturbations from GEO
Set type: genes differentially expressed after infection
Resource: http://www.ncbi.nlm.nih.gov/geo/

Up-regulated or higher (399):
Brd2, Nckap1, Atf5, Ptp4a2, Cyp1b1, Rps27l, Zfp622, Fau, Nt5dc3, Hnrnpa1, Snhg6, Rsl1d1, Gnpnat1, Bhlhe40, Actr3, Laptm4b, Rpl3, Ldha, Mybbp1a, Ddit4, C3, Nsun2, Eif3d, Txnip, Ajuba,
Isg20, Ppp2r2a, Steap1, 3930401B19Rik, Id3, Ier2, Phlda1, Btg1, Lamtor3, Gadd45a, Rela, A130040M12Rik, Plaur, Rhoc, Saraf, Ccn4, Igfbp7, Tomm20, Bsg, S100a10, Rpl17-ps10, Polr2g, Actn1, Ghitm, Pkm,
Junb, Tars1, Snhg1, Amotl2, Ccnl1, Thbd, Vapa, Leprotl1, Morf4l1-ps1, Sqstm1, Gabarapl1, Zfas1, Ptgs2, C1qbp, Ccn1, Gm9790, Chac1, Gch1, Slc7a1, Pdcd2, Gm5643, Mif, Got1, Mt1, Fen1,
Ccl2, Ugt1a10, Prr13, Rps18-ps6, Trib3, Ptges3, Tinagl1, LOC630855, Bri3, 1110038B12Rik, Cdt1, Eea1, H3f3b, Cltc, Atp6v0b, Tuft1, Mdh2, Tsr1, Tra2b, Ddit3, Snhg17, Rrs1, Itfg2, Htra1, Tsc22d1,
Riok3, Lamp1, Vps26a, Ngf, Pgam1, Psmd8, Hmgn1, Sf3a2, Cct4, Eno1b, Snrpb, Rbpj, Nfe2l1, H2-D1, Timm44, Cdk4, Rpl13a, Nfkbia, Hnrnpk, Slpi, Resf1, Kdm3a, Eprs1, Eif3c, Ampd3,
Tdg, Tagln2, Rhob, Srm, Eif6, Jun, Timm23, Serpinb6b, Psmb4, Pcna, Vdac2, Slc7a5, Eif2s2, Ywhae, Nup62, Slc43a3, Eno2, Selenow, Ccl7, Gas5, Ndufb9, Bud31, Myadm, Cdc42ep3, Grn,
Eif1, Rragc, Cstb, Ankrd1, Timp3, Pgk1, Rassf1, Chaserr, Aldh1l2, Tead1, Ccl20, Ybx3, Pttg1ip, Eif3a, Ctps1, Rars1, Nup37, Hgh1, Ifrd1, Gm13363, Plk2, Ddx39b, Vnn1, Tpp1, Wdr43,
Hax1, Rap1b, Cd47, Llph, Wdr45b, Hmga1b, Ndrg1, Hsp90aa1, Klf10, Litaf, Fbl, Eif5a, Ier3, Xdh, Phgdh, Dhx15, Cks2, Zc3hav1, Nop56, Gm12481, Gtpbp2, Ppp1r15a, Hk2, Hspd1, Stbd1,
Picalm, Gm7334, Gm8801, Eif4a1, Slc3a2, Cxcl2, Csf2, Mcm3, Hnrnpc, Arhgdia, A430005L14Rik, Nop58, 1200015M12Rik, Tmem126a, Myo10, Cd44, Ube2g2, Kdm6b, Nfkb1, 6820431F20Rik, Rpl9, Gadd45b, Sars1, Dcaf13, Zfp598,
Smc4, Tnfaip3, Gnl3, Plin2, Krtcap2, Atp6ap2, Cldn25, Cald1, Itpripl2, Selenok, Arhgef2, Aldh3a1, Marcks, Hspa5, Cdkn1a, Asns, Cyb5r1, Cited2, Tceal9, Gm6756, Atp6v0c, Rpl10a, Rbms1, Rnd1, Rnps1,
Shmt2, Grina, Bnip3, Gadd45g, 2410006H16Rik, Cnbp, Mfhas1, Ddx3x, Atp6v1g1, Fam162a, Cdc42ep1, Skil, Cndp2, Usp39, Tspan4, Prim1, Tnip1, Mettl1, Erdr1x, Rps27a, Bcl3, Bloc1s2, Xpot, Saa3, Gm3150,
Hspa9, Sf1, Dennd2b, Myl12a, Cp, Traf2, Sarnp, Pim3, Mmadhc, Traf1, Cebpb, Washc5, Lmo4, Sod2, Pfdn4, Clic4, Rheb, Cyc1, Psmc2, Tnfaip2, Ppp4r2, Myc, H2-K1, Phf5a, Mars1,
Arpc2, Hnrnph1, Relb, Tmem176b, Rhbdd1, Pum3, Rpl22l1, Lgals3, Cxcl1, Arhgap22, Arf4, Cpox, Snrpe, Atf3, Casp4, Snhg12, Fosl1, Azin1, Ano6, Psma6, Irf1, Ranbp1, Lcn2, Ngdn, Il6,
Psmc6, Parl, Mtmr10, Emg1, Trip6, Rpl17, Cct6a, Actg1, B2m, Nfkbiz, Napa, Ereg, Plcxd2, Cycs, Gm5526, Gng5, Alg8, Ociad1, Noct, Dvl1, Prmt5, Scpep1, Nme2, Mthfd2, Cxcl5,
Mak16, Lonp1, Ran, Cct3, Dis3, Derl1, Hnrnpu, Odc1, Nfkb2, Rnf11, GM3601, Fam50a, Gar1, Arl6ip5, Nars1, Siglecg, Arhgdib, Ltv1, Pvr, Avpi1, E430024C06RIK, Ubc, Pinx1, Iars1, Wsb1,
Phldb2, Atf4, Csf1, Dek, Eif4a2, Rab7, Psmb7, Eif4h, Ets2, Anp32b, Atp6v1c1, P4ha2, RAB1, Gm10268, Tnfrsf12a, Pip5k1a, Fez2, Snai2, Maff, Fosl2, Lars1, Nupr1, Dusp1, Rhod

Down-regulated or lower (201):
Acsl5, Actb, Actn4, Actr2, Akr1a1, Akr1b8, Aldh1a1, Anapc5, Ank, Anxa1, Anxa2, Anxa8, Arpc3, Atox1, Atp5mc3, Atp5me, Atp5mf, BC094435, Bicc1, Birc5, Calm2, Cav1, Cavin1, Ccna2, Ccnb2,
Ccnd1, Cct2, Cd81, Cd9, Cdca3, Cfl1, Ckap2, Cox6b1, Coxfa4, Crip1, Crip2, Cs, Cst3, Cttn, Dap, Dazap2, Ddb1, Eef1a1, Efemp1, Eif3f, Emp1, Emp3, Ephx1, Erh, Ero1a,
F2r, Far1, Fat1, Fh1, Ftl1, G6pdx, Gapdh, Gatad1, Gltp, Glud1, Gm10269, Gm10293, Gm10335, Gm10709, Gm12508, Gm13430, Rpl37rt, Ubb-ps, Gm4076, Gm6402, Gm8225, Gnai2, Golm1, H2bc13, Hadh,
Hnrnpa0, Hsp90ab1, Hspa8, Ifitm2, Kars1, Kazald1, Lgals1, Lmna, LOC100044627, LOC100048552, LOC100503055, LOC100504128, LOC100504949, Lxn, Mapk3, Mrfap1, Ndufb10, Nrn1, Oaz1, Oaz1-ps, Pabpc1, Pcbp1, Pcolce, Pebp1, Pfn1,
Plec, Plp2, Polr2l, Ppia, Ppib, Ppp1ca, Prdx1, Psma7, Psme1, Ptma, Ptms, Rack1, Ripk3, Rpa1, Rpl10, Rpl11, Rpl14, Rpl18a, Rpl19, Rpl23, Rpl23a, Rpl26, Rpl27, Rpl27a, Rpl31-ps12,
Rpl34, Rpl35a, Rpl36, Rpl36a, Rpl37a, Rpl38, Rpl39, Rpl4, Rpl41, Rpl6, Rpl7, Rpl7a, Rpl8, Rplp0, Rplp1, Rplp2, Rps11, Rps12, Rps15, Rps16-ps2, Rps17, Rps2, Rps21, Rps23, Rps25,
Rps26, Rps28, Rps29, Rps3a1, Rps4x, Rps5, Rps8, Rpsa, S100a11, S100a13, S100a4, S100a6, Scd2, Sema3c, Sephs2, Set, Sfr1, Sgk1, Slc25a3, Slc25a4, Snhg8, Snrpd2, Sod1, Sparc, Spp1,
Srebf1, Srsf5, Stard10, Stmn1, Sumo2, Tbcb, Tcl1b3, Tcp1, Tk1, Tkt, Tmsb10, Tmsb4x, Tomm5, Tpt1, Trim28, Tuba1b, Tubb5, Tubb4b, Twf1, Txn1, Uba52, Ubald2, Uqcrh, Vcl, Vcp,
Vim

Study: GDS3346
